# Ranolazine_NCI-H2347

Organism: Homo sapiens
Source: Harmonizome dataset Tahoe Therapeutics Tahoe 100M Perturbation Atlas
Set type: drug perturbation
Association: gene-drug perturbation associations by differential expression of gene following drug perturbation
Measurement: gene expression by RNA-seq

Ranolazine perturbation in NCI-H2347 cell line (Tahoe Therapeutics)

Increased expression (100):
- RNF145 (ring finger protein 145)
- RPS6 (ribosomal protein S6)
- EPS8 (EGFR pathway substrate 8, signaling adaptor)
- MAP4K5 (mitogen-activated protein kinase kinase kinase kinase 5)
- S100A6 (S100 calcium binding protein A6)
- RPLP0 (ribosomal protein lateral stalk subunit P0)
- SLC38A1 (solute carrier family 38 member 1)
- RPL7 (ribosomal protein L7)
- RPL9 (ribosomal protein L9)
- EIF1 (eukaryotic translation initiation factor 1)
- CTNNB1 (catenin beta 1)
- RPL35A (ribosomal protein L35a)
- KMT2E (lysine methyltransferase 2E (inactive))
- MT2A (metallothionein 2A)
- PELI1 (pellino E3 ubiquitin protein ligase 1)
- RPL23 (ribosomal protein L23)
- RPS25 (ribosomal protein S25)
- RPS23 (ribosomal protein S23)
- PCBP2 (poly(rC) binding protein 2)
- MAL2 (mal, T cell differentiation protein 2)
- B3GNT5 (UDP-GlcNAc:betaGal beta-1,3-N-acetylglucosaminyltransferase 5)
- PABPC1 (poly(A) binding protein cytoplasmic 1)
- ELL2 (elongation factor for RNA polymerase II 2)
- RPS8 (ribosomal protein S8)
- MEF2A (myocyte enhancer factor 2A)
- NPM1 (nucleophosmin 1)
- ALCAM (activated leukocyte cell adhesion molecule)
- CD109 (CD109 molecule)
- TFG (trafficking from ER to golgi regulator)
- NAMPT (nicotinamide phosphoribosyltransferase)
- RBPJ (recombination signal binding protein for immunoglobulin kappa J region)
- ADAM9 (ADAM metallopeptidase domain 9)
- GPBP1 (GC-rich promoter binding protein 1)
- RPLP1 (ribosomal protein lateral stalk subunit P1)
- RBM25 (RNA binding motif protein 25)
- TIPARP (TCDD inducible poly(ADP-ribose) polymerase)
- NCKAP1 (NCK associated protein 1)
- LRRFIP2 (LRR binding FLII interacting protein 2)
- RPL30 (ribosomal protein L30)
- LDHB (lactate dehydrogenase B)
- PTP4A2 (protein tyrosine phosphatase 4A2)
- DUSP5 (dual specificity phosphatase 5)
- RPLP2 (ribosomal protein lateral stalk subunit P2)
- RASA2 (RAS p21 protein activator 2)
- LDHA (lactate dehydrogenase A)
- MIS18BP1 (MIS18 binding protein 1)
- HSP90AA1 (heat shock protein 90 alpha family class A member 1)
- RPL11 (ribosomal protein L11)
- RPS13 (ribosomal protein S13)
- ANKRD28 (ankyrin repeat domain 28)
- FAM13A (family with sequence similarity 13 member A)
- SREK1 (splicing regulatory glutamic acid and lysine rich protein 1)
- UBA6 (ubiquitin like modifier activating enzyme 6)
- RPS16 (ribosomal protein S16)
- AKAP13 (A-kinase anchoring protein 13)
- NUP58 (nucleoporin 58)
- DYRK1A (dual specificity tyrosine phosphorylation regulated kinase 1A)
- MTMR3 (myotubularin related protein 3)
- NRIP1 (nuclear receptor interacting protein 1)
- HSPD1 (heat shock protein family D (Hsp60) member 1)
- VAPA (VAMP associated protein A)
- RPL32 (ribosomal protein L32)
- KLF6 (KLF transcription factor 6)
- FXR1 (FMR1 autosomal homolog 1)
- CPNE8 (copine 8)
- RPL17-C18orf32 (RPL17-C18orf32 readthrough)
- RPL4 (ribosomal protein L4)
- CDC73 (cell division cycle 73)
- RPL37A (ribosomal protein L37a)
- MMAB (metabolism of cobalamin associated B)
- TOP1 (DNA topoisomerase I)
- UBC (ubiquitin C)
- DUSP10 (dual specificity phosphatase 10)
- RPS19 (ribosomal protein S19)
- PGK1 (phosphoglycerate kinase 1)
- TRA2B (transformer 2 beta homolog)
- RPS27 (ribosomal protein S27)
- ZNF292 (zinc finger protein 292)
- GPCPD1 (glycerophosphocholine phosphodiesterase 1)
- TMED10 (transmembrane p24 trafficking protein 10)
- FCHO2 (FCH and mu domain containing endocytic adaptor 2)
- SPAG9 (sperm associated antigen 9)
- SRSF11 (serine and arginine rich splicing factor 11)
- NAP1L1 (nucleosome assembly protein 1 like 1)
- RPS14 (ribosomal protein S14)
- PAPOLA (poly(A) polymerase alpha)
- PUM2 (pumilio RNA binding family member 2)
- WAC (WW domain containing adaptor with coiled-coil)
- USP15 (ubiquitin specific peptidase 15)
- ATP13A3 (ATPase 13A3)
- CYRIB (CYFIP related Rac1 interactor B)
- PARD3 (par-3 family cell polarity regulator)
- SF3B1 (splicing factor 3b subunit 1)
- RPS3 (ribosomal protein S3)
- DTNA (dystrobrevin alpha)
- MIER1 (MIER1 transcriptional regulator)
- RACK1 (receptor for activated C kinase 1)
- CERT1 (ceramide transporter 1)
- IL6ST (interleukin 6 cytokine family signal transducer)
- RPS12 (ribosomal protein S12)

Decreased expression (100):
HSPA5, NDRG1, FN1, GAPDH, ASPH, HSP90B1, IGFBP3, ITGA2, LAMC2, PARP14, ACTG1, LMO7, YWHAZ, SAMD4A, ENO1, EFNA5, EZR, IFI16, LPP, ZSWIM6, TRIO, CALM2, TM4SF1, EXT1, EGR1,
SDC4, CALR, RAB11FIP1, PLEC, MAP4, POTEF, H1-0, FBXO32, STAT1, VEGFA, SH3KBP1, RAB7A, PTMA, ABL2, RRBP1, GPRC5A, HDLBP, SMAD3, CANX, UGDH, DDX60, MX1, SP100, MAP1B, ATXN1,
TXNIP, MAML2, TPM4, DSG2, NAV2, TMSB4X, RNF213, ACBD3, ATP11A, PLOD2, MX2, IFRD1, IGF2BP2, KCNQ5, FHIT, ZBTB20, DDX60L, LIMCH1, SQSTM1, CRABP2, FTH1, TAPBP, KIAA1217, EIF2AK2, IQGAP1,
SMYD3, NF1, LMNA, TNFRSF10B, KRT19, ASH1L, IFIT3, SVIL, SEMA4B, LAMA4, AHNAK2, LAMB3, FRMD5, TXNRD1, ANO6, MYOF, F11R, POLR2A, ZFP36L1, TPT1, RPS2, CASK, RBM47, ATF3, DDX5
